Set: RPL11
Species: Homo sapiens
Database: Harmonizome dataset LINCS L1000 CMAP CRISPR Knockout Consensus Signatures
Description: ribosomal protein L11. Ribosomes, the organelles that catalyze protein synthesis, consist of a small 40S subunit and a large 60S subunit. Together these subunits are composed of 4 RNA species and approximately 80 structurally distinct proteins. This gene encodes a ribosomal protein that is a component of the 60S subunit. The protein belongs to the L5P family of ribosomal proteins. It is located in the cytoplasm. The protein probably associates with the 5S rRNA. Alternatively spliced transcript variants encoding different isoforms have been found for this gene. As is typical for genes encoding ribosomal proteins, there are multiple processed pseudogenes of this gene dispersed through the genome. [provided by RefSeq, Dec 2010] (NCBI Entrez Gene Database, 6135)
Link: https://ncbi.nlm.nih.gov/gene/6135
Set type: gene perturbation
Association: gene-gene associations by differential expression of gene A following perturbation of gene B
Measurement: gene expression by L1000 assay

Increased expression (250):
XIC, CITED2, ANKRD10, PEG3, NELL1, RDX, ZNF281, GREB1, COL15A1, SCGB2A2, DAAM1, IGF2BP3, RBMS1, LRIG1, TIMM9, GULP1, ANO1, MAN2A1, SCGB1D2, NFATC3, DDX21, DST, TTN, EGR3, ZBTB35,
PMAIP1, GRB14, NOTCH2NLA, PLOD2, TNC, CTNNAL1, IFRD1, PPP4R3A, SMC1A, CAV1, IRS1, DUSP5, PHIP, KDM6A, MEIS1, OSMR, KAT6A, AHNAK, MTUS1, CRISP3, EREG, AMOTL2, ZNF589, STC1, RBM26,
TFAP2C, CLK4, DKK1, EGR1, LPP, EIF5, IRS2, NBPF10, ZC3H11A, CNTN1, MGLL, FRS2, DYNLL1, DMD, AREG, CUX1, CHD9, ATXN7, PDLIM5, RUFY3, ARHGAP29, ANKRD12, ANXA3, NIBAN1, USP9X,
PDE4DIP, CD55, MCM2, OGT, MAP4K4, F13A1, BNC2, RSRC2, PDZRN3, GPATCH8, ATAD2B, CEP350, ZNF654, TFPI2, GUCY2C, RBM5, NUP58, PPP1R15A, JMJD1C, TFRC, SLC7A5, PTCH1, THSD7A, NR4A2, PNN,
AP1S2, SLC25A36, WSB1, USP13, SON, TNPO1, ITM2A, ELL2, LIF, MAP4K5, FUBP1, SFRP1, TSC22D2, CLPX, ITPR1, ADGRL2, OSR2, SERINC5, UBR5, NPC1, ADAMTS5, IER5, IL6ST, MAMLD1, NOTCH2,
PRP4K, BCLAF1, MEIS2, KLF6, ARGLU1, ERBIN, SETBP1, RUFY2, HMBOX1, PTPN14, UBE2H, SERTAD2, CLIP1, HNRNPDL, CHD1, HECA, PTBP2, MED13, SCEL, SERPINB7, MORC3, FOXO1, KDM7A, SEC62, SLC19A2,
FOSB, FNBP4, CSDE1, KLHL41, RBM15, DCBLD2, PRNP, CANX, INPP4B, P2RY14, CCR7, STARD13, JAK1, PNISR, ABCA1, MITF, RABEP1, ARAP2, ENTREP1, SOX17, TAF1D, RBM25, PALMD, LYST, GOLGA4,
ESR1, OLFM1, SCAF4, OPN3, KMO, NAV3, CDV3, CRYBG3, YTHDC1, PUM2, ANK2, CDK5R1, PKD1P1, STAG1, GABPB1, SETD5, DDX3X, SEMA6A, GEM, TAOK3, EGR2, ZFAND5, SIRT1, NELL2, EP300,
RPS6KA5, PDP1, KMT5B, FIS1, BTAF1, VCPKMT, KIF14, NLGN4X, EFEMP1, CHORDC1, HOMER1, SOX4, FGF2, ZBTB38, HOXC6, PRRC2C, PTPN2, TNNC1, BCL6, TPR, PFKP, RBM39, SNAPC1, MEF2C, RAB3GAP2,
EXOC5, ELK4, ACTN2, DLG1, CMAHP, MACF1, HOXB6, RC3H2, SERPINB8, ZBTB18, TAB2, CHRNA3, PDCD6IP, PIP4K2A, SENP6, MYO1B, EDEM3, UBR4, GFPT2, AKAP17A, USP47, CSNK1A1, ATRX, SLIT2, NEAT1

Decreased expression (248):
RPS4Y1, CXCL14, S100P, TXNDC9, CSTA, HLA-DRA, ADIRF, CD74, LYZ, SERPINA1, EIF1AY, IFI6, OLFM4, S100A8, AKR7A2, AQP3, KRT5, KDM5D, FGFR3, CCDC85B, ID1, TSPAN13, CEACAM5, LCN2, IFIT1,
CASP10, QPCT, MSMB, SERPINB6, RAB13, S100A4, ALOX5, HLA-DPA1, CXCL10, MAGEA3, MMP7, AKR1C3, SRGN, PLBD1, LGALS3BP, JCHAIN, NNMT, PSME1, KRT18, CXCL11, TCN1, NDUFA9, KRT14, IFI30, SERPINB5,
SCNN1A, F3, SERPINI1, TMEM14A, PCP4, FAR2, CFB, ACOT9, HLA-DRB1, GPX2, FCGBP, ASS1, PCSK1N, MARCKSL1, ITM2C, QDPR, PCOLCE2, PRDX4, RTP4, BGN, TSPAN8, BACE2, IFITM1, TM4SF1, ETFB,
PSMB9, TUBA1A, ASB13, KRT13, KCNJ15, CPE, IFI44, MSRB1, CD320, LGALS4, FXYD3, CETN2, PLA2G2A, SPINK4, TMT1A, CCL5, NEBL, SLC27A2, HMGCS2, RNF128, SKIC8, IFI35, HS2ST1, POLR2D, ALDH4A1,
PITX3, COX5B, SLC25A15, SPARC, DNAJC12, PCK1, TIMP3, TMEM106C, MSLN, NTRK2, IL32, CPT1A, VCAM1, ST6GALNAC2, CACNA2D2, SLC39A8, FABP1, PPARG, SORD, AKR7A3, SAMSN1, RBM3, STAB1, IFI27, CHKB,
CLU, TCEAL9, NBL1, CDKN2C, FPR1, LPAR6, S100A9, MX2, ACAA2, AGT, DACH1, FABP5, AKR1C1, TRIP13, BST2, CEACAM6, ANPEP, HYAL1, SERPINF1, AQP1, C1S, RNF43, SLC25A1, TSPAN12, MXRA7,
S100A13, TSPO, ALDOC, PCSK1, SELENBP1, UROS, NME4, C1orf115, NDUFB7, CHP1, SNX10, ICAM2, TAP1, TRIM29, GALNT6, HBB, S100A2, LOXL1, IFIT3, NDUFS6, CLEC7A, IL13RA2, RSAD2, CLCA1, CD9,
STON1, CST3, HMGB3, ISYNA1, DCXR, KRT15, MB, HACL2, ATP6V0E2, PIR, ECHS1, C5AR1, FERMT1, DCK, DDX3Y, DHCR24, SCRG1, HLA-DMA, GRN, COCH, AKR1C2, SCO2, NIPSNAP1, ZNF544, TP53I3,
LMO2, CD300A, PRUNE2, ACP6, ELN, KDELR3, CEP15, OAS3, GPX3, ST6GAL1, TRAPPC3, ANG, AAMDC, SOX9, TNFSF10, SUB1, AEBP1, APOBEC3G, FKBP9, CANT1, PTPRN2, BBLN, GSS, FRZB, PLEKHB1,
OTULINL, CHMP6, FABP4, ARL3, THAP4, PLIN2, UROD, VAMP8, POLE2, OAS1, SLC6A8, GMDS, HLA-C, TNFRSF1A, SORL1, OASL, DHCR7, LAPTM5, PSMB3, HPRT1, CLDN3, WFDC2, CXADR
